# SART1

Organism: Homo sapiens
Source: Harmonizome dataset LINCS L1000 CMAP CRISPR Knockout Consensus Signatures
Set type: gene perturbation
Association: gene-gene associations by differential expression of gene A following perturbation of gene B
Measurement: gene expression by L1000 assay

squamous cell carcinoma antigen recognized by T cells. This gene encodes two proteins, the SART1(800) protein expressed in the nucleus of the majority of proliferating cells, and the SART1(259) protein expressed in the cytosol of epithelial cancers. The SART1(259) protein is translated by the mechanism of -1 frameshifting during posttranscriptional regulation; its full-length sequence is not published yet. The two encoded proteins are thought to be involved in the regulation of proliferation. Both proteins have tumor-rejection antigens. The SART1(259) protein possesses tumor epitopes capable of inducing HLA-A2402-restricted cytotoxic T lymphocytes in cancer patients. This SART1(259) antigen may be useful in specific immunotherapy for cancer patients and may serve as a paradigmatic tool for the diagnosis and treatment of patients with atopy. The SART1(259) protein is found to be essential for the recruitment of the tri-snRNP to the pre-spliceosome in the spliceosome assembly pathway. [provided by RefSeq, Jul 2008] (NCBI Entrez Gene Database, 9092)

Increased expression (250):
PUF60 CDH3 AKR7A2 EIF1AY NR2F1 BST2 S100A9 S100A12 DHCR24 C7 LTF ARHGEF12 TRIB2 ANXA3 C8orf33 PRKAR2B OLFM4 GABRE ACSL1 HP KDM5D ASNS ALOX5 MNDA ALDH1A2
PRDX2 DNAJA3 H1-0 ACP3 KIF20A CRABP2 LGALS13 PI3 SMCO4 CETN2 PDZK1IP1 SELL NTS NBL1 NEFH WT1 PSAT1 CSRP3 SERPINB9 SPON1 SLC7A11 TBL1X SCRIB ELANE CDC42EP4
MS4A3 TRMT5 RNF144A SELENBP1 KANK2 ZDHHC6 KCNK3 LAPTM4B PGD USP48 GPATCH8 NCAPD3 CEACAM6 HMBS PBX1 AKR7A3 ZW10 COQ2 MARCHF8 NDNF NHERF1 CHI3L1 SLC16A5 UNC13B RESF1
SLC35F2 CD40 DHCR7 ADGRL2 SORD GSTT2 INSIG1 NPY GPAA1 TCN1 GMPR FOXF1 LXN P3H2 SRPRA LTA4H LMNB1 DNMT3A SFTPA2 RNPEP IGFBP2 EREG HSD11B1 LOX HERC5
RPS4Y1 RARRES2 SAMSN1 PMEL ME2 VCAM1 NETO2 RNASE2 CPSF1 CCL4 TNC FCGR2A NUSAP1 TMSB15A KIF14 CPA3 GSTA4 SFTPD HMGN5 CADPS2 F13A1 SUB1 FADS1 TSPAN8 SLC37A4
G0S2 DPAGT1 FCN1 TNFSF10 CTSG CLC GCNT1 PLAT GAB2 RCHY1 COL4A3 SIDT2 NUDT4 STX11 DDHD2 TBC1D16 THEM6 RANBP1 AZU1 KIF1B PSPH FCGR2B TFAP2C AARS1 CYC1
PELI2 HDAC1 PYCR1 RERE SLC7A1 EFNB2 UBP1 NCKIPSD PXDN STON1 ABCC4 IL7R GALNT10 DCXR FCGR3B GNAO1 USP7 EPHB2 KDM1A MAML1 LRIG1 CCNA2 SIRT3 ACACA PRC1
PRKCB KYAT3 AGR2 ZNF7 DHRS3 SRD5A1 TCF21 HAUS4 LIG3 MDK YY1AP1 MSMO1 SET ACAT2 PTBP1 CDC42 DGAT1 PRKD1 PRKCA CDC42SE1 ANOS1 TK1 GPD1L GFOD3P PTK2
WWC3 BOP1 NUP85 ARCN1 APEX1 PTGER3 ACAD8 KLK6 CCKBR TST FCER1G GYG2 TMEM45A SLC25A37 ECHDC3 APOBEC3A FBL ALG8 YARS1 ARAP3 SPC25 AMH RAB20 FOCAD ASH2L
LCN2 COL5A1 BNC2 HPSE KRT19 BLVRB CNN3 HLA-DPA1 ASF1B SALL2 ILK MOCOS NUCKS1 MRPL49 TAL1 TRAF1 MICU2 PCK2 NID1 TYRO3 CCDC69 CRYBG1 CLEC4A CYP4B1 PIR

Decreased expression (249):
IFI27, MAP7, PERP, GNAS, TFPI2, XIC, IFI6, SGK1, MBD1, SLC38A1, HSPA2, SAT1, GPNMB, ISG15, FN1, HTRA1, DYNLL1, SCGB2A1, COL15A1, APOD, CRYAB, NT5E, MX1, THBS2, AKR1C3,
IFIT1, TGFA, CTSD, RND3, ZIC1, DKK1, CXCL14, MFAP5, ECM1, FNDC3B, GADD45A, PXDC1, SAMD4A, IPO13, SWAP70, SCRG1, KLF4, AKR1C2, CCN2, KRT23, PTHLH, PROM1, ANO10, MAN1A1, AKR1C1,
CYTL1, RELN, SORBS2, LAMB1, ANXA1, NRCAM, KCNJ16, MT1F, CLEC3B, POLG2, FHL1, POLR2D, TUBB2B, TUBB2A, MTUS1, DENND1B, RFTN1, HSD17B2, EDN3, RAP1GAP2, CDKN1A, CHGB, VNN1, ABCG1, ALDH8A1,
ABCB1, SPOCK1, DSP, SDC2, HDAC9, GRB7, IFITM1, SIK1, ISG20, UPK1B, TNFRSF10B, HOMER3, IER5, DIO1, DUSP11, STC1, DNAJC12, RASGRP3, DAB2, RETREG1, RAMP1, TAC1, AQP1, MUC5B, PSD3,
CA12, SERPINA5, ACTG2, INA, PCP4, RTN4, KRT14, SERPINF1, PLK2, NPIPB3, ABLIM1, PTK2B, FGB, SPATS2L, KRT6A, C3, GEM, RGCC, LPAR1, INSM1, RNF128, YBX1, SCN3A, TXN, PLA2G2A,
BAALC, DLK1, CTSK, TPD52L1, TSPAN1, MGLL, F2RL1, TENT5A, ZG16, CYBA, NOTCH1, AMIGO2, TM9SF3, GOLGA8H, ITGB4, PRAME, FNTA, MAOA, BTG1, ERVMER34-1, SGPP1, CNOT7, KLF5, TMEM176B, ARL6IP5,
AHR, A2M, SNAI2, ANGPTL4, ADM, CD58, LYPLA1, ANXA4, COL9A3, TACC2, PTPRO, CLIC3, MFAP3L, GRIA2, SCGB1D2, TAGLN3, MAB21L2, NCALD, HSPB8, GCG, FABP7, SCGB2A2, PLEKHB1, PLA2G4C, PAM,
TAGLN2, CADM1, ADAMDEC1, VAV3, PROX1, MAP1LC3B, CLTB, PPA1, TOX3, EMX2, IFIH1, ATF3, MUC2, ASPN, IL32, AOC1, POSTN, KRT5, PCSK1, RNF125, UCHL1, RAI14, ITM2B, NEAT1, HOXC10,
ZNF395, NEU1, MITF, LITAF, CAPN6, PLPPR4, EIF2S3, KLHL24, GSN, PPP1R3C, PARP12, PLCB1, H2AC6, NAV2, EN1, SST, TES, TXNIP, ST18, CMAHP, DST, ANGPT1, RCAN2, RIN2, BTF3P11,
OLFML2A, AKAP9, FRMD4B, SERPINB2, ADAMTS5, CSRP2, NDUFB8, CRELD2, TFCP2L1, DNAJC6, AMOTL2, MCL1, SCG5, MVP, TESC, NEBL, H2BC5, RELB, TUFT1, AMACR, MIR22HG, PFN2, GABARAPL1, HMGCS2

Link: https://ncbi.nlm.nih.gov/gene/9092
